# CRCGN014_HEPG2_24H:P03

Organism: Homo sapiens
Source: Harmonizome dataset Carcinogenome Chemical Perturbation Carcinogenicity Signatures
Set type: small molecule perturbation
Association: gene-small molecule perturbation associations by differential expression of gene following small molecule perturbation
Measurement: gene expression by L1000 assay

3,3',5,5'-tetrabromobisphenol a 40.0 um perturbation at 24 h in HEPG2 (Carcinogenome)

Increased expression (1000):
P4HTM, CTSL, CXCL2, ADGRE5, MINDY1, PRKCH, RELB, INPP4B, SRC, PPARG, INPP1, BPHL, KCNK1, ADRB2, LRP10, TXNRD1, NOSIP, PNKP, GFOD1, CNPY3, CLPX, MCOLN1, PLCB3, MSRA, GPATCH8,
IKBKE, GSTZ1, ANO1, STX1A, PLS1, GATA3, POLD4, FOSL1, ABHD6, CFLAR, TIMP2, WDR7, CASC3, MVP, KCNAB3, RPL39L, PEX11A, LIM2, ZAP70, NFIL3, OLAH, AMDHD2, SFTPB, VPS37B, E2F2,
TNRC6B, BTK, DRD5, VEZT, ADCYAP1R1, SLC49A3, ARPIN-AP3S2, EIF4EBP1, PRKCD, STEEP1, ATG4A, LOC122526780, KLRD1, MMAB, LSR, CABP5, BICRAL, SLC14A2, DNAAF3, KIF5C, SQSTM1, LAIR2, VPS53, PACC1, CD247,
IKZF1, HERC3, CNTLN, NR1H2, GLRX, SPTLC2, RFX3, CASS4, DENND4C, SIGLEC9, SYNPO2, FIS1, LGALS8, SMG1, PPP2R5E, CRTAM, LGI2, PPM1A, MYC, MACF1, DCHS2, IL21, MELTF, PRDM8, LONRF3,
CSK, CTC1, HDAC5, FN3K, NPIPB6, NPPA, IL2RB, PHKA1, COQ8B, SSX1, PACSIN3, KDM5A, GCM1, KLRC4-KLRK1, DDR1, CT55, EPS15L1, ADAM30, IKZF4, STIMATE, SLC35A3, RDH8, CD160, FOXI1, IL10,
OR1D2, JPH2, GPR25, GPER1, ADAM18, CD3E, MEF2C, CTF1, VPS50, SLC9A3, MED31, PCDHB1, PCDHB11, LUZP4, ADAMTSL4, FLVCR2, HAND2, REL, CEP41, GZMH, LILRB4, CD226, ZIC4, LILRB1, OR7A17,
ARHGAP24, KCNS1, CD8A, OR2S2, ABCB9, SLC5A7, TEP1, MEP1B, TET3, SLC24A4, HOXA2, CNGA1, ALX3, CSF2RA, NSD3, TXK, ADAM20, TAS2R4, GPR22, EYA3, NECTIN2, TLR6, NPIPA6, FASLG, PAX1,
ABHD4, CHRNE, CST8, ACKR2, ATP6V1D, ITK, TSHB, NTRK1, LCT, LRCH1, GNLY, SUGP1, AVPR1A, CNKSR3, GABRQ, AQP6, ARID5A, CD33, OR1E1, CCDC57, KDM6B, SPIN2A, CUL7, DOP1B, KISS1,
AOC2, CLMN, CCDC82, KLHL29, TRPM6, CNTNAP3B, IFNA6, IL4R, TLR1, GPATCH3, LRCH3, RBMS3, LCK, ZNF225, NAGA, TMPRSS15, TBX21, ADORA3, TBX4, FHL2, MPIG6B, SEC22A, MAGEC3, TAS2R16, FOXO3,
ACBD4, MKNK1, IFNW1, PTPN22, MBTD1, MILR1, GPR183, KCNA4, PPP4R3B, XCR1, S1PR5, PDZD7, IGFBP3, LMNA, H4C7, PPARD, RCVRN, CD80, CHRM5, ADGRE2, OPN1MW3, SSX3, HCFC2, TNIP3, KLRF1,
NTN1, ATXN3, JAM3, MAGEA8, PLSCR2, OR52A1, IRS4, ITGAX, WNT3, CCDC177, KCNQ3, CELA2B, PLA2G7, CWC25, FOXD2, LOC124907782, NR4A3, GHRHR, ZNF235, MC3R, CDK7, SSTR1, NR1I3, POU3F3, CD244,
TNFRSF13B, ADPRH, GSTA3, NAGLU, TTC21B, IL3, MICALL1, OR1A1, SPTBN4, FBXO40, SIGLEC7, IRF5, IGF2R, NPHP1, RRAGB, KIR2DL5A, SLC9A1, MRPS18C, TRAM2, TEX11, PTPRR, MTM1, SHC1, TFIP11, KRT38,
KLRC1, RUBCN, TNFSF11, ZBTB22, BLVRA, IGSF6, HYAL4, CRYGA, BMP8B, AXL, HPSE, QPCTL, TMEM74B, DOK2, TMEM101, GNG13, ZNF335, FAAP20, ABHD18, EMX1, CHRNB4, PTPRT, LHB, FOXC2, A4GNT,
TMEM53, ZEB2, TREH, PSG11, GDF5, OXCT2, ITGAL, MAGIX, TAS2R13, AIRE, GPR65, GPR52, FZD7, NIPBL, GP6, LNPEP, SIGLEC8, ENTPD1, SLC4A5, BATF, SLC13A4, CCDC69, SYNRG, KCNJ6, GJC2,
CYP2C19, KCNH1, AIPL1, OR10H3, PIWIL2, DNAJB2, CACNA1B, CD86, FGF22, HTR1A, MYO9A, SSX4B, CNGB3, PLAUR, HS3ST3B1, PRKN, KCNA2, MOCOS, OR2F1, COL6A2, GNRH2, SCARF1, IFNA13, CSHL1, IFNA2,
MTHFD2, ULK1, NPFFR1, TSPY2, DOCK10, RBM41, ADRB1, GJD2, STXBP5L, SERPINE1, BTNL2, USH2A, PGPEP1, GABRB2, OR1E2, MIA, GNAT2, ATXN3L, DKK2, MEF2D, PAPPA2, KLRC3, CACNG1, OSBPL7, STAT4,
HSPB6, ZNF227, BBC3, CGB8, ZSCAN26, TM4SF20, SCN10A, CHRND, LINC02210-CRHR1, GRAP2, DCAF4, TPPP, ATP7A, CAMTA2, IL33R, SLC2A4, NCF2, PORCN, CCDC30, OR2J3, NCR1, PSG2, PFKL, JAK2, SVEP1,
TASL, SEMA7A, GRK1, RAB11FIP1, CABP2, SPINT4, CIBAR1, CBL, TAS2R7, EDA, CTAGE8, FZD2, IL12B, FUT2, FAM135A, AMN, RALGAPA1, HID1, LHX3, YIPF3, PSG3, EFNA5, KCNC1, NPVF, KLF8,
KLRG1, BSN, IL3RA, PCBD1, MTNR1A, PNKD, GABRR2, KCNV2, DUSP5, NEUROD2, CACNG2, FAM110D, MS4A2, ARHGEF10L, PCNX1, CRX, TEX13B, NABP1, MARCHF2, CCDC71, IRAK4, PSG5, KIR2DL4, PPP2R5B, HSD17B14,
TFF2, ITGB5, UBR2, DRD4, SYTL3, DIP2A, PDE6A, OPRD1, EXO5, KLHL35, OR7C2, FOXB1, NHLH1, HOXB8, RNF125, PTAFR, TP53AIP1, BRS3, ITPR1, CLTB, FKRP, TBCEL, CAMK1G, RPS6KA5, DCC,
KCNJ10, NOX5, GIPR, SDK2, CLIP4, KPLCE, KRT37, MBTPS1, FSHB, TMLHE, VIPR2, IL4, H2BC12, NTNG2, TLE6, ZNF343, PLA2R1, ESRRA, TNFSF12, APBA1, NBR1, OR2F2, LGSN, MTMR11, UBE3C,
NOX3, KCNMB3, NYX, AAK1, CTLA4, LGALS14, ZFP91, LHFPL2, TRPV5, CLUL1, TRAT1, MYO9B, IFNA5, P3H3, EGR1, RALB, OR1F1, B3GALT5, PCDHGB5, RIPK1, NPHS1, OBSCN, NEUROG1, CXCR3, RING1,
PTPRJ, HIVEP3, NDUFAF5, CALY, ZNF280A, ZMYM5, IL17F, BCL10, SRD5A3, LOC124907090, NEUROG3, GPR45, ADAM21, RNF17, EGFR, SREK1IP1, RGS17, DUSP10, BCL2L10, FHL5, PSG7, CMKLR1, TNFRSF9, CRYBA1, PCDHGA10,
CD5, PEX5L, CCL1, CD6, SSTR3, RYR2, PCDH11X, PRDM1, NHERF4, N4BP2L1, MLNR, GIMAP4, LOC102725023, SUN2, IL21R, LTBP4, SIRPG, ZNF440, KCNK5, LYST, ETFDH, TDRKH, EGR3, AKAP8L, THAP3,
SPATA6L, GNB5, PRKCE, CHRNB3, TRIP11, ITPKC, TCEANC2, PHAF1, PRSS58, ZBTB25, OPRPN, MMP19, POU6F2, PTPRS, IL37, CYSLTR1, MYOG, TRIM23, STAT6, KCNE1, TAS2R3, EXOC6B, NXF2B, KIR3DL3, PPP1R12B,
PSG4, AARS1, SKAP1, TRHR, PDE6C, OR10H2, DCAF13, CATSPER2, AIM2, SIRPB1, DRAP1, BPY2B, BTNL8, WRNIP1, RHOH, TAAR2, CALCOCO1, PRX, HTR3B, CELF3, GJA9, INPP5K, ADRA1D, ZNF324B, AANAT,
GNAT3, OR2H1, MED6, KSR1, RIMBP2, PSEN1, AGRP, CSDC2, PER1, ZNF506, P2RY10, FOXD3, DNASE1, ERBB3, PRSS2, LAG3, CCDC68, MS4A5, PRH1-TAS2R14, CDKL1, CPM, TTC22, RXFP3, GZMB, LGALS13,
ZNF471, GPATCH2L, TMC7, CASR, UNC13A, CD7, OR11A1, SNTG2, ANKS1B, LRRC3, GPR173, YARS1, NTN3, APPL2, ODAD2, CXCR6, TBX5, NGF, PLEKHH3, TACR2, ZZEF1, ZNF223, TCF15, GPR31, MAGEC1,
STAT5A, OR7A10, DCAF1, ZNF549, ARL14, DAPP1, FGD2, GHSR, FAABTP, CDADC1, GTF2E2, EVX1, KCNJ5, RNMT, PLEKHG5, EZH1, FPR3, SGCB, CCKAR, PRLH, GH2, AGTR2, LRTM1, TMC5, ARR3,
EFNA2, GPR132, TRMT2B, NANOS3, IL18, OTOR, TFDP3, CYP4F2, FAT1, FFAR3, KIFC3, S1PR2, CACNA1C, XIAP, INPP4A, GOLGA6B, GNB3, PRKG2, PAX4, NUDT9, CDHR5, HRH4, BAD, SELENBP1, IL22,
HSD3B2, RRH, GPR162, RFX2, NPY2R, SLC25A14, SMAD3, PIK3R5, ZIM2, USP19, MTRF1L, OCM2, FOXE3, ATG2B, RGSL1, ZNF585B, STK25, TAS2R8, RRAS, FOXN1, GLRA1, PARD6B, ZNF208, PRRG2, PCSK2,
TMEM156, RSF1, KLHL18, HTR1B, TRIM6-TRIM34, KLF15, ZNF362, CD3D, OR3A1, ALPK1, TDRD12, ASIC1, PIGH, EPHX3, ADGRL3, SBNO1, PSMB8, DNM1, SAGE1, NRDE2, PSG6, SSX2, OR7C1, ANXA10, EFR3B,
SOCS4, FABP2, MC5R, SUV39H2, PDCD1, IL36A, PI4KA, PARP11, PAFAH2, KNL1, SIN3B, FBXO22, MAP4K2, PBXIP1, BTN1A1, G6PC2, FLCN, HCN4, TEC, IFNA8, GCNT1, NENF, SLC66A3, HTR1D, KRTAP1-3,
LPXN, CYTIP, IL11RA, HERC1, CFAP73, PKDREJ, NAALADL1, DTNB, NME8, GNL3L, TEX12, GET3, C5AR2, TM6SF1, HBP1, MCTP1, VCY1B, LALBA, KIR2DS4, PIK3CG, PDE12, TSPO2, ABCA6, PITPNM3, KHDC1L,
CAPN11, GNGT2, LRRTM2, PRLR, CALCR, APOL5, ZNF696, TNK1, CLEC2D, CRHR2, ZNF407, SNX19, ZNF226, FEV, CSH2, HFE, DENND2D, MEGF8, CDK5R1, TAPT1, HAUS2, MYO3A, ERN1, DIS3, ART4,
MAN2A1, CD8B, NAIP, PDK4, GABRA4, CHRM2, HIC1, NCOR2, MARK3, GFRA2, NR3C1, USP7, C2CD2, ZNF81, PADI1, SMR3B, TLR2, PAX7, ZNF394, ELOA2, PKD2L2, CLN5, STXBP3, GRIK3, GNRHR,
CLEC4A, NSUN7, RTN1, HSD3B1, SLC35E1, ZNF574, LIN7A, PF4V1, GBX1, CALCB, GP5, PRAMEF26, ADGRF1, TPSD1, DNASE2, CHRNA10, UTS2, PCDHGC3, UBL3, EP300, MARS1, SLC35F5, ADCY10, CCRL2, CFAP68,
GRIN2A, GML, AFF3, LSP1, PHC3, SUN1, SSX5, SPIB, ARHGAP6, SYNE1, ZBTB33, CNTN5, CPEB3, CCDC144A, KRT86, HOXD11, SHOX, SPO11, ZNF665, CD28, GREB1L, CD180, CARD14, NRG2, UBQLN2,
PKN1, LOC124907012, POMT2, CRYGB, MAP3K19, IL2, CASP10, SPTBN5, CSNK1E, CCDC9, TRIM62, FEZF2, OR2J2, B3GNT3, STC2, WNT1, HPGD, TRMT9B, KRT9, CCDC134, RUNX2, ATP8B1, EPB41, NNAT, ETV3,
PILRA, HAPSTR1, RGL4, ZNF257, KCTD17, PCDHGA8, SLC16A7, DNM2, ZMYM2, PDGFA, BMP10, YIF1B, EMC10, CDKL5, KLHL24, CYP11A1, KCNJ9, KIF3A, CCDC121, TRPV6, FPGT-TNNI3K, SIGLEC5, CCNJL, ZNF254, CLDN18

Decreased expression (330):
CNDP2 HAT1 TCTN1 HACD3 HSD17B11 ISOC1 LSM6 PLK1 DNAJA3 MYBL2 IDH1 TARBP1 FDFT1 UBE2C PSMG1 NGRN PSRC1 NUP93 RPIA HMGCS1 THAP11 ADI1 NUP85 HMGCR SMNDC1
B4GAT1 COG4 SOAT2 PRCP CHMP4B PGM1 TMEM97 SLC35F2 CDC20 DNM1L SCAND1 POLR2I GOLT1B TERT PKIG PEG10 TOPBP1 RFC2 CCNA2 HYOU1 G3BP1 LSM5 MRPS16 PSME1 SUV39H1
SPAG4 AURKB GTPBP8 FGFR4 PLEKHJ1 IARS2 ITGAE ALDOC NCAPD2 HSPA1A TOP2A CDCA8 CDK1 TFDP1 ENOPH1 TM9SF2 PCCB ACAA1 SCD DDB2 MTFR1 IDI1 FANCG ELAC2 ITFG1
NFKBIA MSMO1 TCERG1 ASRGL1 SNRNP25 LSM3 RPS4Y1 NCAPG2 TLCD3A TBC1D10C SS18L2 SPAG5 TATDN2 FANCI HADH DERA DENND10 SLC29A2 OXSR1 CCNH IFRD2 AGL CRYZ PSMB10 LDHD
PRKD3 TIMM10 CDK4 USP1 GINS1 TIMM9 ASF1B FBXL12 DBI MSH2 SLC25A13 BRD7 HMGA2 RAB5IF FOXM1 FARP1 C5 PTPRK DHCR24 ZWINT PHF10 CCNB2 LAP3 NUP54 TSPAN4
PECR RPS27A CYP51A1 ZMIZ1 SQLE ANXA7 POLR3K RIDA NCAPH ACSL3 TSEN2 KDM3A PPIH BIRC5 GTF2E1 MAD2L1 HERPUD1 TBPL1 MRPS7 CETN3 RABEPK SDHB AGPS MCM4 CCNB1
DHCR7 HMG20B MPC1 UROS CDC6 CPE RAD51AP1 HTATSF1 RCC1L CDKN1B EXOSC8 EEF1E1 OIP5 ATP6V0B FEN1 GAR1 TIMCC YKT6 DFFB ZW10 RHOBTB1 POLR2G RPN1 NANS CFI
SCML2 KIF2C SLBP PARP1 GCSH PTPN1 PCYT2 TRMT5 ATAD2 ZDHHC6 SLC2A6 MTCH2 NSDHL ECHS1 XPNPEP1 SLC2A10 MDH1 GEMIN6 DSCC1 NOLC1 ATRAID MT-ND5 KIF14 PTGES3 PTCD3
HMGN2 HMGN1 SNRPD3 PRDX5 ORC6 UQCR10 SF3A3 DBF4 CYB5R3 LRIG1 ASPM RAB21 MRPL11 MLH1 GFUS MINPP1 TFRC PNO1 CASP7 POLR1A AURKA MRPS33 TARBP2 HMGN3 LOC107986346
FASTKD3 ALDH4A1 HSD17B7 RUVBL1 CDV3 MID1IP1 CXCL14 LYRM1 MRPL18 CALM3 PIK3C2A ECH1 MYL9 ARHGAP1 CANX CASP8AP2 CARMIL1 GUSB ATIC RFC4 ITGB3BP ATP5PD KANK1 NFU1 LAPTM4A
RMI1 PIK3R4 HIF1A LBR GGCT TRIP13 YTHDC1 CTNNBL1 TNFRSF21 CHAF1A KIF23 FANCF NUP37 TIMM8B NME4 CBFB AHCY AGMAT CDCA3 TEDC2 STAT1 NUDC CKS2 MAGI1 HSPB1
BANF1 S100A4 MRPL58 GGH CETN2 SEC61G PUM3 NBPF19 MYH10 PMS1 NXT1 EBAG9 EPB41L2 SRRM1 POGLUT2 SORD NDC1 MELK KIF22 ZWILCH C4A ANP32B PLEKHA5 SHMT1 CUL4A
SPDL1 SAC3D1 EMC8 MAPK13 TMA7 SNRPF ATP5MC3 CAAP1 VANGL1 PAICS SRMS CEP43 ITIH5 CEBPD TM7SF3 REXO5 MTHFD1 ERLIN1 SDR39U1 SEM1 NACC2 GCC2 ADD3 DUT MRPS2
RFC3 CCNE1 ALDH8A1 ERAL1 CDT1
